Genipin
Homo sapiens, Enrichr library LINCS L1000 Chem Pert Consensus Sigs

Set type: genes differentially expressed after treatment with a drug or compound
Resource: https://maayanlab.cloud/sigcom-lincs/#/Download

Up-regulated or higher (246):
TSPAN6 EREG SUB1 C1D HOPX SNRPB2 GRK5 CTSH FABP7 DUSP11 CST7 CASQ1 LRRC40 CHN2 CXCL8 CCL20 SLIRP GTF2A2 ZBTB18 OLFM4 PTS SERPINB9 COMMD8 ELANE APOB
NXT2 USP6NL HSPA14 GMFB FRG1 FKBP1B RGS2 VRK2 KCNJ2 CYBRD1 ADAMDEC1 MT1E OSER1 TXNDC9 EAPP MYL2 MAP3K7CL SLC16A1 DYNLT1 CLIC2 POLB TNNI2 KPNA3 POSTN CD86
COPS4 CHI3L1 HSPB7 LGALS2 LCP1 CA12 TYMS APOC1 CPM SOCS5 GNLY SLFN12 STK17A IGFBP2 PDGFC PTPRM MED28 TBC1D4 ARPP19 NNMT NIPSNAP2 MAD2L1 LGALS3 LGALS4 PCNA
PMP22 MS4A1 AASDHPPT B3GNT2 MEP1A XK PLAAT4 DUSP14 GPX2 DCK EFEMP1 PPP2R5E IDO1 JCHAIN NFE2L3 HSPA13 CASP1 ATP8A1 MRPL13 TFF3 GPN1 DPM1 MYL1 NUSAP1 SAP30
FOSL2 HMGB2 VTCN1 SI GCA RTN2 TRMT61B SP3 DSE MAP2K6 AGFG1 NCAPD2 UBE2A IKZF1 CD58 PSMB3 PFKM TTN MT1G BCL2L14 MYOZ1 HSPB6 AKR1C3 TM4SF1 CRYZ
REG3A SERPINE2 CKS2 MS4A3 DEFA4 MT1M TMEM158 LTF TWF1 PLA2G7 ADM ANPEP TMEM14B SLC35F2 SOCS1 RNF19B RAB20 LGALS1 FEZ2 PDE4B EVI2A NEK3 CCNC ITPRID2 STXBP6
PFDN4 DYNC1LI1 SLN IL32 P2RY14 MNDA HPSE GZMA ENTPD1 RASGRP1 NQO1 LSM1 MYH2 CD48 AGT LGR5 PLAUR ACSL5 TPM3 PCLAF RELB NAMPT LSM5 RESF1 SLC4A4
AZGP1 IPO5 IFI30 PLAC8 TNNC2 EXOSC4 HEPH SPP1 RNF6 IPO13 SRC MT2A SLC25A46 NEO1 TIGAR PSMA2 ENO3 MYOT ATP10B CAPZA2 KRT20 HPRT1 TDRD12 BMP2K PDSS1
SLC26A3 LY96 GTF2B IGSF6 LPAR1 IKBKE NMT2 CDH17 CA11 SERPINH1 SAMSN1 PRKRA PLK2 MDFIC FCER1A CDC20 CREG1 PDE4A FEZ1 SLC5A1 LYZ FSD1 CEMIP CST3 ACP5
TPRKB STAM AP1AR THAP12 GALNT12 PSMD14 MOB4 MMP12 TBPL1 TMEM126B KLRB1 PAK1 GPA33 PSTPIP2 TMEM14A NTS CLC WNT5A VBP1 DNAJB4 GLRX

Down-regulated or lower (244):
MSMO1, TRIM29, DAXX, KRT14, ATXN2, C7, ALDH6A1, GAA, SIGMAR1, MAST4, TCF7, HMGCS1, LARP1, GALNT11, POLG2, FGFR1, NEDD9, S1PR4, COMP, PLPP3, SLC14A1, ZKSCAN1, PGAM1, MAP7, RBPJ,
S100A2, KRT19, LRRFIP1, GULP1, NAP1L1, SERPINB6, ISLR, OGN, TJP2, MBP, TENT5A, SDHA, MUC5AC, PSCA, BRD4, PTGIS, ADGRG6, PPP1R14B, DSP, A2M, SFN, RRP12, ISOC2, PCDH9, SOX4,
MGLL, GRB7, WDTC1, DPYSL3, F5, SPARC, BPHL, L1TD1, ASXL2, LAMP5, DALRD3, CSRP1, NINL, CHAC1, NPIPA1, ACKR3, PFKP, NOTCH1, SIX1, CRIP2, BARD1, UGDH, AHNAK2, ULK1, CBLB,
INHBB, ZDHHC11, RNASET2, DPT, MCCC1, CRELD2, AREG, ENPP1, KLF5, HSPA2, NR2F2, KIF14, TULP3, INSM1, EMP2, BRIP1, ZC3HAV1, SETD5, AUTS2, LPCAT1, IFT122, VDAC1, NR2F6, ACD, RRAGD,
CYB5R3, ZNF652, FASN, PNMA1, RUBCN, GNAS, DEFB1, DIAPH1, USP11, CXCL2, THBS3, KLHL21, CNPY3, TM7SF2, APOD, TXLNA, THBS4, MNS1, VAT1, FBLN5, LSS, IL6R, CP, CLIC4, BRD2,
NUP210, CAST, LRCH3, STK10, HELZ, SERPINA5, TUBB2B, PEG3, PLXND1, DCAF7, GPX3, CALML3, BTG1, TRPS1, PRELP, NCOR2, L1CAM, TNS1, INAVA, CDIPT, HILPDA, IFI27, PABPC4, ZNF512B, NDE1,
FDPS, KRT5, IGF1, XPO7, STK38, SOBP, RBP4, NCALD, FXYD2, DNAJC12, MMP10, IMPDH2, COG7, SLC25A1, PNN, ATP5MC2, DKK1, SPATA20, CPE, EDNRA, TBL1X, CX3CL1, PTGER2, AQP3, KLK11,
AQP1, PUM1, SLIT2, PLEC, MMP7, SERINC5, SKAP2, CNTN1, ASCL1, AEBP1, MSMB, LTBP3, PGLS, CPT1A, PCSK1, BAG1, SEMA3C, USP18, CDC25B, SELE, KMT5B, KLF6, WDR19, RBM38, ZNF83,
PRKAR1A, BEX3, SMARCC2, SYCP2, ARHGEF18, NEBL, ZNF160, ALCAM, COL9A2, VCL, SYT17, TBC1D2B, RNF167, ADAR, PTHLH, NUAK1, KLF2, NAV2, CHST15, HIGD2A, KCNN2, LTBP2, BBX, FABP4, SYT1,
MFSD12, ADIRF, ASS1, NPIPB3, ABHD2, WNK1, CREB3L2, ABLIM1, PNKP, NKX3-1, MARCKS, MFAP5, LPP, ZBTB20, WASF2, SCD, MUC1, ADGRG2, ATP2B4
